Gene list: ZNF71
Species: Homo sapiens
Database: Harmonizome dataset CM4AI KOLF21J CRISPRi Gene Perturbation Atlas
Description: zinc finger protein 71.  (NCBI Entrez Gene Database, 58491)
Set type: gene perturbation
Association: gene-gene perturbation associations by differential expression of gene A following perturbation of gene B
Measurement: gene expression by RNA-seq

Increased expression (244):
AMDHD1, ANXA9, NUTM2F, OASL, SEL1L2, LHX5, MAGED4, IFIT2, LAIR1, ABCA9, ANKRD55, VCX, CFAP74, GRIA2, GOLGA8K, ASPA, LOC390937, DUSP29, EDN1, C2CD4B, TNFSF4, LAMB3, KCNA7, CASP4, TM4SF20,
GSTM5, PGBDF, HES7, SPINK4, PGAM4, FAM90A26, ABCC9, CD5, CHADL, OR52H1, SDR9C7, SERPINA11, KCNJ4, LILRB1, SETSIP, CRYGA, DIO3, CYP4A22, SP6, PRR29, NMUR1, PRDM1, GPAT2, CFC1, TRIM42,
ATP1B4, MFAP5, ALPK2, FAM221B, ABCG5, TDRD1, FSCN2, MROH2B, CLEC5A, TDO2, CFHR3, COXFA4L3, PDF, ABCC11, TMPRSS4, SAG, BDKRB1, SRPK3, IMPG2, C15orf62, ARL14EPL, SPATA31C2, TMIGD1, ST6GALNAC1, GNG5B,
EZHIP, PPDPFL, ODAPH, ASDURF, PHF24, SEPTIN14, GBP4, AVPR1A, OR7D4, PARVG, CLIP4, ZSWIM2, REG4, KLHL33, PCDHA3, CAPN14, LIPC, PTTG2, RAET1E, CXCL16, GOLGA7B, DMBX1, ABCB11, ASIC3, WNT9B,
NPIPB8, UTS2, UBL4B, MIP, GDF10, TLR8, GPR6, EGR2, NXNL1, TMEM31, IBSP, ZNF703, RBMXL2, CNTF, MRLN, TRIM7, SHOX2, RSAD2, KCNK3, ALDH3A1, ENTPD8, LGALS13, MORC1, DYTN, NT5DC4,
BTNL3, CLRN1, PLA1A, PDZRN4, IL19, VWA7, NUPR1, EPGN, ASTL, PTPN20, CD53, GML, BPIFB1, KAZALD1, RNASE11, SMIM23, NOX1, CTXN2, OR3A3, GNG8, STOML3, ZNF534, CLCA1, ADRA2A, NKPD1,
GOLGA8T, ANKRD2, SNTN, DRD1, OR56A3, GRAPL, IFNE, FUT3, TGM5, VWC2L, LST1, POU3F2, TEX29, INSL3, C1orf105, ABRA, MMRN1, GPR150, PRRX1, HIGD1C, NR1D1, SLC37A2, PCDHB4, CNTROB, SLC16A11,
DPPA3, NR1I2, ID3, GAS7, AMOT, ZMYND15, RASGRP3, CAGE1, ECEL1, ANKRD61, BAIAP3, GMNC, KYNU, UBE2Q2, RHBDD3, SEC23A, NF1, ABCA1, C19orf33, CCK, DGKI, GABRQ, MIS18BP1, TMEM182, NRXN1,
POLR2B, TMEM154, S1PR2, TOLLIP, YPEL4, TMEM150B, RAF1, RIC1, CIMAP1D, MEP1B, SUN1, TLDC2, LOC122539214, LOC107986837, FSD1L, PLEKHN1, FHOD3, PGM2L1, SAXO4, BEST2, MED27, CELSR1, MMUT, TIMCC, RGPD8,
LAMB1, MAP3K14, LRRC41, PPP1R21, DNAJC3, PTBP2, PAK4, TAMM41, SOS1, CDH12, EIF2B4, MAN2C1, CDH11, UBE3C, TEAD3, SLC14A2, TMTC1, SFRP1, FBXO3

Decreased expression (93):
- AKR1C1 (aldo-keto reductase family 1 member C1)
- TRIM17 (tripartite motif containing 17)
- FOXL2NB (FOXL2 neighbor)
- TTC29 (tetratricopeptide repeat domain 29)
- ITPRID1 (ITPR interacting domain containing 1)
- ECM1 (extracellular matrix protein 1)
- HBZ (hemoglobin subunit zeta)
- ATOH1 (atonal bHLH transcription factor 1)
- PNLDC1 (PARN like ribonuclease domain containing exonuclease 1)
- BTBD16 (BTB domain containing 16)
- WFDC13 (WAP four-disulfide core domain 13)
- CHAD (chondroadherin)
- POTEI (POTE ankyrin domain family member I)
- POTEJ (POTE ankyrin domain family member J)
- UBE2U (ubiquitin conjugating enzyme E2 U)
- LANCL3 (LanC like family member 3)
- TNS4 (tensin 4)
- ERFE (erythroferrone)
- PAPOLB (poly(A) polymerase beta)
- NR1I3 (nuclear receptor subfamily 1 group I member 3)
- TSGA10IP (testis specific 10 interacting protein)
- INSYN1 (inhibitory synaptic factor 1)
- NPPC (natriuretic peptide C)
- IZUMO3 (IZUMO family member 3)
- SERPINA10 (serpin family A member 10)
- IGFL3 (IGF like family member 3)
- RIMBP2 (RIMS binding protein 2)
- SMIM45 (small integral membrane protein 45)
- TBPL2 (TATA-box binding protein like 2)
- GTF2A1L (general transcription factor IIA subunit 1 like)
- FSHR (follicle stimulating hormone receptor)
- ANKRD65 (ankyrin repeat domain 65)
- IRGM (immunity related GTPase M)
- RIN1 (Ras and Rab interactor 1)
- HPX (hemopexin)
- ANKRD63 (ankyrin repeat domain 63)
- QNG1 (Q-nucleotide N-glycosylase 1)
- GOLGA8H (golgin A8 family member H)
- LRRC32 (leucine rich repeat containing 32)
- DPP8 (dipeptidyl peptidase 8)
- CTRL (chymotrypsin like)
- CLSTN2 (calsyntenin 2)
- HTR3A (5-hydroxytryptamine receptor 3A)
- HTR1D (5-hydroxytryptamine receptor 1D)
- PDIK1L (PDLIM1 interacting kinase 1 like)
- GPHRB (golgi pH regulator B)
- TMEM253 (transmembrane protein 253)
- NBDY (negative regulator of P-body association)
- LZTS1 (leucine zipper tumor suppressor 1)
- LMNB1 (lamin B1)
- SUMO1 (small ubiquitin like modifier 1)
- GGH (gamma-glutamyl hydrolase)
- UBA2 (ubiquitin like modifier activating enzyme 2)
- ILF2 (interleukin enhancer binding factor 2)
- UPF1 (UPF1 RNA helicase and ATPase)
- LAGE3 (L antigen family member 3)
- P3H1 (prolyl 3-hydroxylase 1)
- CMTM3 (CKLF like MARVEL transmembrane domain containing 3)
- ADAM8 (ADAM metallopeptidase domain 8)
- GABRA2 (gamma-aminobutyric acid type A receptor subunit alpha2)
- KRT7 (keratin 7)
- LSM1 (LSM1 homolog, mRNA degradation associated)
- SNRPG (small nuclear ribonucleoprotein polypeptide G)
- TFDP1 (transcription factor Dp-1)
- TM6SF1 (transmembrane 6 superfamily member 1)
- CSPG4 (chondroitin sulfate proteoglycan 4)
- SSC5D (scavenger receptor cysteine rich family member with 5 domains)
- SNRPD3 (small nuclear ribonucleoprotein D3 polypeptide)
- BDNF (brain derived neurotrophic factor)
- HMGN3 (high mobility group nucleosomal binding domain 3)
- DTX4 (deltex E3 ubiquitin ligase 4)
- CTSV (cathepsin V)
- HERC4 (HECT and RLD domain containing E3 ubiquitin protein ligase 4)
- DENND4B (DENN domain containing 4B)
- DNTTIP2 (deoxynucleotidyltransferase terminal interacting protein 2)
- ZNF845 (zinc finger protein 845)
- MRPL16 (mitochondrial ribosomal protein L16)
- TERF1 (telomeric repeat binding factor 1)
- SRSF11 (serine and arginine rich splicing factor 11)
- FMO4 (flavin containing dimethylaniline monoxygenase 4)
- ZC3H14 (zinc finger CCCH-type containing 14)
- DNAJA1 (DnaJ heat shock protein family (Hsp40) member A1)
- BIRC6 (baculoviral IAP repeat containing 6)
- CEPT1 (choline/ethanolamine phosphotransferase 1)
- CCDC66 (coiled-coil domain containing 66)
- THSD7A (thrombospondin type 1 domain containing 7A)
- SKA3 (spindle and kinetochore associated complex subunit 3)
- BMP7 (bone morphogenetic protein 7)
- UGT3A1 (UDP glycosyltransferase family 3 member A1)
- PUS10 (pseudouridine synthase 10)
- AGO3 (argonaute RISC catalytic component 3)
- MAPK12 (mitogen-activated protein kinase 12)
- FOXO6 (forkhead box O6)
